Organism: Homo sapiens
Source: Harmonizome dataset Tahoe Therapeutics Tahoe 100M Perturbation Atlas
Set type: drug perturbation
Association: gene-drug perturbation associations by differential expression of gene following drug perturbation
Measurement: gene expression by RNA-seq

Increased expression (100):
- ERO1A (endoplasmic reticulum oxidoreductase 1 alpha)
- CXCL8 (C-X-C motif chemokine ligand 8)
- NAMPT (nicotinamide phosphoribosyltransferase)
- NUP58 (nucleoporin 58)
- TAF1D (TATA-box binding protein associated factor, RNA polymerase I subunit D)
- ADAM17 (ADAM metallopeptidase domain 17)
- SLC2A3 (solute carrier family 2 member 3)
- HELZ (helicase with zinc finger)
- IFIH1 (interferon induced with helicase C domain 1)
- TXNRD1 (thioredoxin reductase 1)
- SEC31A (SEC31 homolog A, COPII component)
- RARS1 (arginyl-tRNA synthetase 1)
- CTDSPL2 (CTD small phosphatase like 2)
- AHCYL2 (adenosylhomocysteinase like 2)
- RAB6A (RAB6A, member RAS oncogene family)
- HSPA9 (heat shock protein family A (Hsp70) member 9)
- CKAP5 (cytoskeleton associated protein 5)
- PICALM (phosphatidylinositol binding clathrin assembly protein)
- RNF145 (ring finger protein 145)
- CBFA2T2 (CBFA2/RUNX1 partner transcriptional co-repressor 2)
- MATR3 (matrin 3)
- PPP1R12A (protein phosphatase 1 regulatory subunit 12A)
- RDX (radixin)
- NUCKS1 (nuclear casein kinase and cyclin dependent kinase substrate 1)
- CWF19L2 (CWF19 like cell cycle control factor 2)
- DHX15 (DEAH-box helicase 15)
- EGLN1 (egl-9 family hypoxia inducible factor 1)
- SCAI (suppressor of cancer cell invasion)
- TNPO3 (transportin 3)
- KIF5B (kinesin family member 5B)
- RPS6KB1 (ribosomal protein S6 kinase B1)
- BHLHE40 (basic helix-loop-helix family member e40)
- DHX34 (DExH-box helicase 34)
- TNIP1 (TNFAIP3 interacting protein 1)
- NFKBIA (NFKB inhibitor alpha)
- YTHDC1 (YTH N6-methyladenosine RNA binding protein C1)
- MARK3 (microtubule affinity regulating kinase 3)
- SLC16A1 (solute carrier family 16 member 1)
- MBNL2 (muscleblind like splicing regulator 2)
- NAP1L1 (nucleosome assembly protein 1 like 1)
- KHDC4 (KH domain containing 4, pre-mRNA splicing factor)
- ARHGAP21 (Rho GTPase activating protein 21)
- RAB7A (RAB7A, member RAS oncogene family)
- ITPR2 (inositol 1,4,5-trisphosphate receptor type 2)
- TSC22D2 (TSC22 domain family member 2)
- FMNL2 (formin like 2)
- GAPVD1 (GTPase activating protein and VPS9 domains 1)
- CAB39 (calcium binding protein 39)
- ZNF292 (zinc finger protein 292)
- FAF2 (Fas associated factor family member 2)
- SPDYA (speedy/RINGO cell cycle regulator family member A)
- PSME4 (proteasome activator subunit 4)
- NUP153 (nucleoporin 153)
- ANLN (anillin, actin binding protein)
- CPEB2 (cytoplasmic polyadenylation element binding protein 2)
- CYP51A1 (cytochrome P450 family 51 subfamily A member 1)
- TMED2 (transmembrane p24 trafficking protein 2)
- CHD1 (chromodomain helicase DNA binding protein 1)
- LMAN1 (lectin, mannose binding 1)
- NR1D2 (nuclear receptor subfamily 1 group D member 2)
- ERRFI1 (ERBB receptor feedback inhibitor 1)
- CREBRF (CREB3 regulatory factor)
- RASA3 (RAS p21 protein activator 3)
- BCLAF1 (BCL2 associated transcription factor 1)
- ZNF670 (zinc finger protein 670)
- TMEM39A (transmembrane protein 39A)
- MAP4K5 (mitogen-activated protein kinase kinase kinase kinase 5)
- STAU1 (staufen double-stranded RNA binding protein 1)
- RIMKLB (ribosomal modification protein rimK like family member B)
- KLHL24 (kelch like family member 24)
- JMJD1C (jumonji domain containing 1C)
- KIZ (kizuna centrosomal protein)
- UGCG (UDP-glucose ceramide glucosyltransferase)
- PJA2 (praja ring finger ubiquitin ligase 2)
- DCAF1 (DDB1 and CUL4 associated factor 1)
- ATP13A3 (ATPase 13A3)
- USP12 (ubiquitin specific peptidase 12)
- RAD50 (RAD50 double strand break repair protein)
- PRRC1 (proline rich coiled-coil 1)
- IWS1 (interacts with SUPT6H, CTD assembly factor 1)
- UBE2K (ubiquitin conjugating enzyme E2 K)
- PTGES2 (prostaglandin E synthase 2)
- UBAC2 (UBA domain containing 2)
- OGA (O-GlcNAcase)
- DTNA (dystrobrevin alpha)
- KDM2A (lysine demethylase 2A)
- TAC4 (tachykinin precursor 4)
- TBC1D23 (TBC1 domain family member 23)
- CNOT8 (CCR4-NOT transcription complex subunit 8)
- CCDC93 (CCC complex scaffolding subunit CCDC93)
- TENT2 (terminal nucleotidyltransferase 2)
- EIF2S2 (eukaryotic translation initiation factor 2 subunit beta)
- DAZAP1 (DAZ associated protein 1)
- PANK3 (pantothenate kinase 3)
- TNPO1 (transportin 1)
- RECQL (RecQ like helicase)
- ELL2 (elongation factor for RNA polymerase II 2)
- ZNF207 (zinc finger protein 207)
- KANSL3 (KAT8 regulatory NSL complex subunit 3)
- ACBD3 (acyl-CoA binding domain containing 3)

Decreased expression (100):
GAPDH, TPT1, PTMA, TMSB10, LDHA, IMMP2L, ZC3HAV1, GBE1, RPL35A, ANKRD11, PTK2, POTEF, PDE8A, DST, RORA, LRRFIP1, ANXA2, RAD51B, HSP90B1, BMPR2, HMGA2, ATP2B1, GNAS, FNDC3B, RAI14,
ZBTB20, MBD5, AGAP1, FLNB, PALM2AKAP2, SRRM2, PRRC2B, HNRNPC, BICD1, IGF2, FMN1, AKAP13, DSCAM, NT5E, TUBB4B, RABGAP1L, ARPC2, RPL15, SAMD4A, N4BP2L2, INTS6, RPL31, PHLDB2, BASP1, ZSWIM6,
TRIO, AHNAK, ITGA2, RPS17, ZNF609, RPL23, PRKCA, ACTG1, CD44, DLG1, EEF2, TBC1D8, NAV2, S100A9, RPS8, SH3KBP1, CCDC91, ERC2, RPS12, RPL26, OSMR, RPLP1, MKI67, IGFBP3, DDX5,
PLOD2, ATM, CFLAR, BPTF, PRH1, RPS25, KLF12, ATXN1, B2M, ZMYND8, RB1CC1, RPL35, GPC6, SYCP2, RPS23, FBXL7, FBXL2, HNRNPH1, RAB33B, YWHAE, ITGB1, UACA, PDCD6IP, RSF1, SIPA1L3

Gene set: Vandetanib_SW 1271
Vandetanib perturbation in SW 1271 cell line (Tahoe Therapeutics)
